Ubiquitinated Insoluble Proteins In The Brains Of WT Mice PMID31138642
Mus musculus, Enrichr library HDSigDB Mouse 2021

Study: PMID:31138642
Set type: gene signatures collected for Huntington's disease research
Resource: https://www.hdinhd.org/

Genes (9):
Gnao1, Myh9, Atp1a3, Srcin1, Synpo, Ywhaz, Sec23ip, Vti1b, Slc6a1
